Organism: Homo sapiens
Source: Harmonizome dataset NIBR DRUG-seq U2OS MoA Box Gene Expression Profiles
Set type: drug perturbation
Association: gene-drug perturbation associations by differential expression of gene following drug perturbation
Measurement: gene expression by RNA-seq

Decreased expression (3):
ZNF740, RPL11, TBC1D9B

Gene list: BA-09-ZX42_0.1uM
Dose=0.1uM, 4-(Phenylamino)benzoic acid (Novartis, 292331)
Link: https://pubchem.ncbi.nlm.nih.gov/compound/292331
